Organism: Homo sapiens
Source: Enrichr library RNAseq Automatic GEO Signatures Human
Set type: genes differentially expressed between conditions of a GEO RNA-seq study

Up-regulated or higher (250):
ABCD1, ACADL, ACSM3, ACTA1, ACTBL2, ACTN1, ADAM19, ADGRG6, AHNAK2, ALDH1L2, ALG12, ALOX5AP, AMPD3, ANKRD6, ANOS1, ANXA11, ANXA3, ANXA8, ANXA8L1, AOPEP, AP1S3, AP3D1, ARHGDIA, ARPC3, ASPHD1,
ATAD3A, ATP13A2, ATP7B, AVEN, BMP6, BST1, C19orf33, C1orf198, C5orf46, CACNA1B, CAP1, CAPN6, CARD11, CAVIN1, CCDC80, CCM2, CCN4, CCND2, CD24, CDH11, CDK2AP2, CDK5, CELF5, CEND1, CHCHD6,
CHPF2, CHST7, CLPP, CLTCL1, CNN2, COL8A1, CPPED1, CREB3, CRIM1, CSRP1, CTPS1, CYB5R2, CYP4A22, DBNL, DDA1, DDAH1, DGKA, DHRS2, DHRSX, DMD, DRD2, DRP2, DSP, DYNC1I1, DYNC1LI2,
EHD2, EHD3, EIF6, ELOVL1, ENAH, ERVV-2, FADS3, FAM114A1, FAM219A, FARP1, FBLIM1, FLT1, FSD1, FSTL3, GABRA5, GALNT18, GFPT2, GIPC1, GLP2R, GMIP, GPT2, GRIK2, GRM8, GSDME, GUCY1A2,
HAPLN1, HNRNPUL2-BSCL2, HRAS, IL7R, ILK, INMT, INPP5F, ISOC2, JOSD2, KCTD20, KDELR3, KIAA0930, KRT18, KRT8, KRT80, LDAF1, LEPROTL1, LIPH, LOC102723475, LRMDA, LRP2, LRRN4, MAFK, MAGED4, MAGED4B,
MAP2K2, MAP3K7CL, MCAM, MCU, ME1, MEDAG, MELTF, MOCOS, MOGS, MPG, MPST, MRPL41, MTHFD1L, MTHFD2, MYO1C, MYO7B, NALCN, NECTIN2, NEGR1, NEK5, NIBAN1, NKAIN4, NLRP1, NMNAT2, NOX4,
NPPB, OLR1, PAWR, PCDH1, PCDH10, PCK2, PDLIM2, PDLIM7, PDXDC1, PGM2L1, PHTF1, PLEKHB2, PMM1, PNPLA6, POLD4, PPP4C, PRELID1, PRSS35, PSMA7, PSMC4, PVR, RAB15, RAB3B, RAI14, RASSF7,
REXO2, RFTN1, RNF187, RNPEPL1, RP11-115L11.1, S100A3, SBSPON, SCAMP3, SEC13, SEC22B, SEPTIN6, SERPINE1, SGCG, SGPL1, SLC12A4, SLC16A3, SLC1A1, SLC25A1, SLC3A2, SLC46A3, SLC4A8, SLC52A2, SLC6A2, SLC6A9, SLC7A4,
SLC7A5, SLC9A7, SLITRK4, SMYD3, SNX12, SORBS3, SPOCD1, SPR, SRA1, SRPRB, ST3GAL5, STARD5, STK32B, STX1B, SULT1E1, SVOP, SYNGR2, SYNPO, TAPBP, TENM2, TES, TGFB2, THBD, TINAGL1, TKT,
TMEM165, TMEM178A, TMEM63C, TMEM87B, TMEM88, TMPRSS11B, TNFRSF9, TP53INP2, TRAF5, TRAPPC5, TRHDE, TRIM22, TRIM58, UBE2J1, UCP2, VSIR, WDR1, WIPI1, WNK4, YIF1B, YIPF2, YKT6, ZDHHC12, ZDHHC24, ZNF814

Down-regulated or lower (250):
ABCA9, PCOLCE, CYP3A7, F8, P2RX7, TENM1, FOXP2, SNED1, CDH12, TNFRSF1B, APOL1, CSGALNACT1, EMP1, MAP2, ASB11, NRXN1, SGPP2, NFIX, PLEKHH2, PRG4, NR4A1, CACNA1G, NDST3, CFAP70, SLC7A2,
NOS1, TMTC2, TM4SF4, PTGER3, ANGPTL2, A1CF, MMP1, LMO2, C1GALT1, RAB27B, CNTFR, TRPM3, OIT3, HFM1, RAB3C, CCDC68, IGDCC3, ADAMTS9, EPHA6, FGA, STEAP3, TGFBR3, NCOA4, PKHD1, CNTN4,
PCDH20, EPHA3, RTL1, TNXB, CCBE1, KCNH7, GNG11, GRIA4, ARHGAP20, AIF1, EGFEM1P, LDB2, GPCPD1, HPCAL4, PRKG2, CPNE4, BOC, NETO1, CAMK4, CHRDL2, TBC1D8, PTGES, NIM1K, TNN, TMEM26,
GALNT12, HMCN2, TREM1, CELF4, IGSF10, COLEC10, PCDHA13, DHDH, SELP, VWF, ZNF711, SCN7A, FBXL21P, RTN4RL2, SYT7, SYNE2, TMEM132C, SENP7, HGF, FAM20A, LPAR4, APOB, C6, CALCRL, APLNR,
CCDC152, DPYD, CXCR2, THSD7B, CD1D, ANGPT2, BRINP2, MXRA5, SLC7A8, THSD7A, PTGS2, PPFIA2, TSLP, PSMB9, FGF7, NPR3, SLC44A3-AS1, POF1B, TYRO3, HHATL, CADM2, CDK18, CRISPLD2, GBP4, TCEA3,
GRIA1, HERC6, HMGCLL1, GREM2, MYO7A, PLA2G4A, C4B, PI15, C1QTNF6, COL27A1, TNR, PTPRT, MLIP, BMP5, SNX13, NASP, RIPOR3, SPEF2, LY6H, ANGPT1, GPR153, KCNMB2, MEGF11, ZNF385B, EMCN,
EDNRB, NRXN2, PALD1, CPED1, CXCL8, ITGA8, FAM163B, GDF10, ASIC4, HSPA12B, DAB1, CSF1, PREX2, MGAT4C, PLAAT4, PAIP2B, BEGAIN, ADAMTS4, GDAP1L1, STAR, PLCB1, CLEC2D, MBNL3, PXDNL, PRLR,
SOSTDC1, ACOT13, GAREM2, DGKB, OAS3, PCDHAC2, TBX2, MMRN2, SULT1C4, PCDH12, SEMA7A, INPP4B, HTR4, ACSL5, GABRA4, SPARCL1, ADAMTS14, ADAMTSL2, RGS17, USH1C, MMP9, CPAMD8, AREG, GPR160, SHOX2,
KHDRBS2, FAAH2, NTS, CYGB, SPHKAP, NTRK3, SPX, NKAIN2, CPNE5, TDO2, RGS6, FSTL5, PLXNA4, TRPC5, GARNL3, OTULINL, CCDC178, LSP1, SMOC1, NR2F1, CRABP1, CYP27C1, ISLR, KDR, NRP1,
CLK1, ROBO2, BCAN, SCN3A, VSTM4, CRB1, C1orf115, APCDD1L, PDE1A, KCNIP2, PLVAP, COL6A6, HSPB2-C11orf52, CNTN3, KCNIP1, ECM2, AKAP19, C7, LGR6, SHISA6, HS6ST3, DMGDH, PLPPR4, PLAT, TRIM9

Gene list: Effects Doxorubicin Cells-Derived Cardiomyocytes GSE106297 1
Study: GSE106297
